# PPARA KO MOUSE GSE6864 CREEDSID GENE 981

Organism: Mus musculus
Source: Enrichr library TF Perturbations Followed by Expression
Set type: genes differentially expressed after knockdown, knockout, mutation or overexpression of the named gene
Resource: http://www.ncbi.nlm.nih.gov/geo/

Up-regulated or higher (292):
Pdcd6, Sdhb, Tff3, Cmpk1, Rps8, Prdx5, Tkt, Lgals3, Tob1, Pgap4, Gkn1, Ctss, Heph, Tmem208, Tmigd1, Guca2b, Spint1, Pkm, Cldn7, Lad1, Slc34a2, Pgrmc1, Tm4sf5, Tnip1, Crip1,
Misp, Gpt, Tff1, Pnrc1, Calm2, Ppp1r14d, Apoc3, Sesn1, G6pc1, Atp6ap2, Rps5, Prodh, Vdac2, Pitpna, Errfi1, Tbcb, H1f2, Ap2s1, Gde1, Calml4, Abcg5, Gkn2, Pmp22, Oasl2, Slc3a2,
Gsto1, Tuba1b, Clint1, Slc30a4, Anxa4, Cyb5a, Rab4a, Psmc3, Cubn, Arhgdia, Pepd, Apob, Ctnna1, Tdp2, Dazap2, Skil, Cdk11b, Spint2, Idh3b, Chmp2a, Psmb7, Cdhr5, Ubc, Plekhb2, Eps8l3,
Muc13, Apoa1, Ap2m1, Lct, Fabp6, Itpk1, Nts, Tmem37, Ceacam1, Pls1, Dcxr, Stard10, Selenof, Txnip, Arhgef16, Myl6, Glud1, Reg3g, Eif5, Uba52, Srsf5, Smpd2, Pdlim1, Abcg2, Smpdl3a,
Kdelr1, Bsg, Rpl13a, Krt19, Slc25a5, Prap1, Cdipt, Ifi30, Polr2k, Snrpe, Cyp4b1, Comt, Slc46a1, MARC2, MT2A, Snx3, Pmaip1, Nfkbia, Slc40a1, Ctsz, Tspan13, Nucb1, Ctrl, Skp1, Dpp4,
Lgals9, Zfp36, S100a6, Aldh1a1, Il18, H2bc4, Lgals4, Ubald2, Ifit1, Atp5mk, Anxa13, Prkcd, Slc35b3, Lgals3bp, Slc25a3, Ehd1, Tcn2, Rps3, Gstp1, Muc3a, Rps27l, Amn, CKMT1A, Arpc2, Ctse,
Myo5b, Pglyrp1, Sat1, Mical1, Cystm1, Klk1, Fcgbp, Septin5, Tfg, Pde9a, Sgk1, Sult1b1, Wasf2, Pla2g12b, Phgr1, Pcyt2, Zdhhc7, Ndufa3, Nr1d1, Chka, Cox4i1, Krt20, Jpt1, Dstn, H3f3b,
Eif6, Cyp27a1, Lamp1, Klf4, Gip, Ldha, Zg16, Sqstm1, Prr13, Sar1b, Dgat2, Cndp2, Timm23, Mrpl27, Cdr2, H2bc13, Pigo, Abhd17c, Sdcbp2, Gsta1, Aprt, Noct, Lsr, Rpl23, S100a10,
Cdkn1a, Nt5c, Gsta4, H2az1, Krt8, Myo7b, Epcam, H1f0, Myh14, Eif1, Sidt2, Clta, Odc1, Fth1, Baiap2l1, Alad, Tm6sf2, Fos, Hnrnpd, Vti1b, Cela2a, Rhou, Leap2, Arf6, Tmed2,
Snx17, Slc6a8, Syngr2, Mrfap1, Arhgef5, Tff2, Xpnpep2, Tmem54, Lrrc59, Reep3, Xpnpep1, Ccl25, Ets2, Tor1aip2, Slc39a4, Hint1, Myo1d, Degs2, Pim3, Guca2a, Mapk6, Pgk1, Mapk13, Acot9, Plin3,
Nherf1, Isg15, Herpud1, Myo15b, Coro2a, Dmbt1, St14, Dnpep, Cideb, Cdkn2b, Hnrnpk, Lypd8, Rchy1, Bag1, Smdt1, Slc51a, Tprn, Selenow, Hkdc1, Rab11b, Coxfa4, Ifit3, Actn4, Apoa4, Taldo1,
Cct5, Efhd2, Cnbp, Tmem41a, Hsd17b2, Cltc, Vamp8, Akr1a1, Cirbp, Anxa2, Gabarap, Tmsb4x, Lgals2, S100a11, Ifrd1, Chgb, Hnrnpdl

Down-regulated or lower (209):
Gpx1 Prxl2a Erbb3 Lpgat1 Treh Aco1 Pabpc1 Gdpd3 Creb3l3 Klf5 Kctd12 Hsd17b11 Adtrp Papss2 Eif4a1 Nptn Psme2 Ace Hsd17b4 Ahcyl2 Aadac Chchd2l2 Rpl27a Hsp90b1 Cat
Pank3 Actg2 Ddx17 Abcd3 Cox5a Cd36 Cyb5r3 Ech1 Fbp1 Dbp Cst3 Mgst1 Rpl39 Mdh2 Slc27a2 Ppia Pnliprp2 Slc25a15 Tm9sf2 Fbp2 Cd24a Mmp7 Reg4 Rplp0 Rps25
Rps2 Gzmb Cycs Casp6 Tm4sf4 Slc7a7 Xdh Susd2 Suclg1 Aspa Rpl10 Slc5a1 Eci1 PRSS3P1 Hspd1 Chchd2 Rpl28 ADH1A Rab9 Rbp2 Atp5mf Etfdh Enpp3 Cpt2 Anpep
Serp1 Acaa2 Ugt1a10 Mdh1 Jchain Stard4 Etfb Ada Acad11 Hadhb Pdcl3 Eif4a2 Rab1a Rps23 Rnase4 Glo1 Stt3b Cela3b Hadha Pgam1 Sec14l2 Gpx2 Casp7 Rpl35a Fut8
Rps7 Idh1 Acadl Rpl13 Ctnnb1 Prss2 Scin Rpl26 Hmgcs2 Fmo5 Ptgr1 Cbr1 Rps29 Prdx1 Dhrs4 Tpt1 Igkj1 Sfxn1 Calr Kdelr2 Etfa Aqp1 Rps15 Fabp2 Aldh1b1
Rfk Me1 Vnn1 Ms4a10 Sod1 Dbi Impa1 Prr15 Arg2 Defa5 Atp5pf Srgn Cd52 Slc2a5 Chdh Azin1 Pigr Ogdh Actg1 Myh9 Slc13a2 Ctrb1 Defa4 Scp2 Fabp1
Rpl19 Adipor2 Eef1a1 Sco2 Bpnt1 Rps15a Rpl23a Eef1b2 Srsf1 Gzma Slc2a2 Egln3 Eci2 Lap3 Rpl12 Maoa Acadvl Rpl10a Aldh3a2 Abhd17a CLCA3P Mme Rps28 Ccl5 Rpl7
Hspa8 Sacm1l Mptx1 Cda Por Abhd6 Itln1 Cd74 Slc25a20 Hspa5 Retsat Ephx2 Abhd3 Acot8 Aldob Rps17 Nfe2l2 Rpl36a Plin2 Sephs2 Dnase1 Neat1 Slc27a4 Acox1 Crot
Psmb8 Rps20 Rplp2 Rhob Cldn15 Ero1a Ptprc Rab30 Selenop

Study: GSE6864
